# CPC006 EFO27 6H-BRD-K15563106-177.6

Organism: Homo sapiens
Source: Enrichr library LINCS L1000 Chem Pert
Set type: genes differentially expressed after treatment with a drug or compound
Resource: https://clue.io/

Up-regulated or higher (111):
ABL1, ADH5, ADRA2B, ADSL, AFF1, ALDH7A1, ALG8, ANAPC5, APMAP, APOE, APOL5, APOOL, ARHGAP11A, ARMC1, ASCL1, ATP2A3, ATP6V0E1, ATXN1, C2CD5, CALCRL, CAPG, CAPN6, CAV2, CD24, CD28,
CDC14B, CHCHD7, CLCNKB, CLIP1, CPOX, CRTC3, CRY2, DCAF11, DECR1, DNAAF11, EDA, EHMT1, ENPP1, EPS8, FAM184A, FAM234B, GABRB3, GFAP, HAB1, HAVCR1, HLA-DRA, HLTF, HS2ST1, HSD17B2, HTR5A,
IDH3A, IDUA, IGFBP1, IL13RA1, INF2, ING1, ITGA7, ITGB3, KAZALD1, KBTBD11, KCTD14, KIAA0753, KIF22, KNG1, L1CAM, LEPR, LMO4, LOX, MAGI2, NALF2, NEU2, NPAS2, NPBWR2, NR2E3, NR2F6,
NTRK3, P2RY14, P2RY2, PCK2, PDE4DIP, PIN1P1, PITPNM1, PMP22, PMPCA, PNLIPRP2, PTK2B, PTPRC, QKI, RAB11FIP2, RAC2, RARB, RBCK1, RBM12B, RTN3, SGCB, SRCAP, ST3GAL6, TAF1D, TDRD3, TFEB,
THRA, TM9SF2, TMEM230, TNK2, ZNF839, ZNF84, ZNF93, ZNRF4, ZP2, ZRSR2, ZWINT

Down-regulated or lower (49):
- ACHE (acetylcholinesterase (Yt blood group))
- ACKR1 (atypical chemokine receptor 1 (Duffy blood group))
- ACOT7 (acyl-CoA thioesterase 7)
- ACTR5 (actin related protein 5)
- ANKRA2 (ankyrin repeat family A member 2)
- AP3S2 (adaptor related protein complex 3 subunit sigma 2)
- APOC1 (apolipoprotein C1)
- ARMC9 (armadillo repeat containing 9)
- ASGR2 (asialoglycoprotein receptor 2)
- BABAM2 (BRISC and BRCA1 A complex member 2)
- BECN1 (beclin 1)
- BHMT (betaine--homocysteine S-methyltransferase)
- CACNB1 (calcium voltage-gated channel auxiliary subunit beta 1)
- CD24 (CD24 molecule)
- CDK10 (cyclin dependent kinase 10)
- CDK5R1 (cyclin dependent kinase 5 regulatory subunit 1)
- DAXX (death domain associated protein)
- DDOST (dolichyl-diphosphooligosaccharide--protein glycosyltransferase non-catalytic subunit)
- DDR1 (discoidin domain receptor tyrosine kinase 1)
- DEGS1 (delta 4-desaturase, sphingolipid 1)
- DNAJC16 (DnaJ heat shock protein family (Hsp40) member C16)
- DRAM1 (DNA damage regulated autophagy modulator 1)
- DSG2 (desmoglein 2)
- FAM50A (family with sequence similarity 50 member A)
- FBP2 (fructose-bisphosphatase 2)
- FXR2 (FMR1 autosomal homolog 2)
- GABRA4 (gamma-aminobutyric acid type A receptor subunit alpha4)
- GATA3 (GATA binding protein 3)
- GPX3 (glutathione peroxidase 3)
- H2BC8 (H2B clustered histone 8)
- HCG4B (HLA complex group 4B)
- HROB (homologous recombination factor with OB-fold)
- IFT81 (intraflagellar transport 81)
- IQGAP1 (IQ motif containing GTPase activating protein 1)
- KLHL21 (kelch like family member 21)
- KRT10 (keratin 10)
- MBOAT7 (membrane bound acylglycerophosphatidylinositol O-acyltransferase MBOAT7)
- NCK2 (NCK adaptor protein 2)
- NUP62 (nucleoporin 62)
- NUSAP1 (nucleolar and spindle associated protein 1)
- OXCT1 (3-oxoacid CoA-transferase 1)
- PMAIP1 (phorbol-12-myristate-13-acetate-induced protein 1)
- PRKCI (protein kinase C iota)
- PTBP2 (polypyrimidine tract binding protein 2)
- RAB31 (RAB31, member RAS oncogene family)
- RFC2 (replication factor C subunit 2)
- TSPAN6 (tetraspanin 6)
- YJU2 (YJU2 splicing factor homolog)
- ZNF862 (zinc finger protein 862)
